CD-437
Homo sapiens, Enrichr library LINCS L1000 Chem Pert Consensus Sigs

Set type: genes differentially expressed after treatment with a drug or compound
Resource: https://maayanlab.cloud/sigcom-lincs/#/Download

Up-regulated or higher (247):
ACKR3, ADAMTS1, ADIRF, ADO, AEN, AGR2, AHNAK2, ALDH1A3, ALDH5A1, ALOX5, AMIGO2, ANOS1, ANXA4, APBA2, AREG, ARHGAP29, ATF3, BCL2L1, BEX4, BHLHE40, BHLHE41, BIRC3, BTG2, BTG3, C3,
CADM1, CCL2, CCL20, CCL4, CCNE1, CCNE2, CCNL1, CD83, CD9, CDKN1A, CFB, CFD, CH25H, CHAC1, CHCHD7, CILP, CIRBP, CLEC2B, COL11A1, COL14A1, COL15A1, COL6A1, COMP, CPA3, CSTA,
CTSK, CXADR, CXCL1, CXCL14, CXCL2, CXCL3, CXCL8, CYP1A1, DCN, DDB2, DDIT4, DEGS1, DHRS2, DLK1, DTL, DUSP1, DUSP10, DUSP6, EED, EEF1E1, EGR1, EGR2, EGR3, ELF3, EMP1,
EPHA2, EREG, ETS2, F5, FABP4, FAS, FBLN1, FDXR, FEZ1, FGFR3, FHL2, FILIP1L, FOSB, FOSL1, FTSJ1, FXYD3, G0S2, GADD45A, GADD45B, GDF15, GEM, GPX1, GPX2, GSPT2, GSTM3,
HBEGF, HES1, HLA-B, HMGCS2, HOXB2, ID1, IER2, IER3, IER5, IFI27, IL1A, IL1B, IL6, IMPA1, INHBB, INPP1, ITPA, JAG1, JUN, JUNB, KLF10, KLF4, KRT10, KRT13, KRT14,
KRT15, KRT17, KRT18, KRT19, KRT5, KRT7, LAMB3, LAMC2, LCMT2, LGALS3BP, LIF, LSM5, MAF, MAFF, MCL1, MEIS1, MSMB, MUC5AC, MUC5B, MX1, MXRA5, MYRF, NAT1, NET1, NFKBIA,
NKX3-1, NR4A1, NR4A2, NRIP1, NXT1, OLFM4, PAK1IP1, PCNA, PDGFA, PDGFRL, PDLIM4, PHLDA1, PHLDA2, PHLDA3, PIDD1, PIP, PLAT, PLAU, PLAUR, PLK2, PLK3, PLTP, PMAIP1, PNP, PPIF,
PPP1R15A, PPP1R3C, PTGER4, PTGS2, RARRES2, RELB, RGCC, RGS2, RIPK4, RPS27L, RRAD, RRS1, RTP4, S100A2, SCAND1, SCUBE2, SDC4, SEMA3C, SERPINB5, SERPINF1, SESN1, SFN, SGK1, SIK1, SLC20A1,
SLC6A8, SLPI, SMAD3, SNAI2, SOCS1, SOCS3, SOX9, SPATA20, SPON1, SPRY1, SPRY2, SRPX, TCN1, TESC, TFF1, TFF3, TFRC, TGFA, THBS2, TIGAR, TIMM8B, TIPARP, TNFAIP2, TNFAIP3, TNFRSF10B,
TNFSF10, TOB1, TP63, TPSAB1, TPSB2, TRIAP1, TRIM22, TRIM29, TSC22D1, TSPAN1, TUFT1, TXLNA, UQCR11, XBP1, YRDC, ZC3H12A, ZCCHC24, ZDHHC11, ZMAT3, ZNF195, ZNF266, ZNF593

Down-regulated or lower (244):
ACTC1 ADCY9 ADGRF5 ADGRG6 AFF1 AGAP1 AGO2 AK4 ALCAM ANKRD27 ANO3 ANP32E APOBEC3B ARHGAP17 ARID1A ARL6IP1 ASCL1 ASPM ATAD2 ATP1B3 ATP6V1C1 AURKA AURKB AUTS2 AXIN1
BIRC5 BPTF BUB1 BUB1B CALD1 CALHM2 CANX CAP2 CARM1 CBLB CBX5 CCNA2 CCNB1 CCNB2 CCNF CDC20 CDC25B CDC25C CDCA3 CDCA8 CDK1 CDK19 CDKN3 CENPA CENPE
CENPF CEP55 CHI3L2 CIT CKAP2 CKAP5 CKS1B CKS2 CNOT7 CPM CREB3L2 CRIP1 CRYAB CTNNA1 CUX1 DBF4 DEPDC1 DHTKD1 DLGAP5 DPY19L1 EIF5A EMP2 EN1 ENPP2 ESPL1
FAM120A FERMT2 FNBP1 FOXD1 FOXM1 FXR1 FYN GAB2 GDI2 GLIPR1 GLRX GPC3 GPSM2 GRB14 GREB1 GTSE1 HDGF HJURP HMG20B HMGB1 HMGB2 HMGB3 HMMR HMOX1 HNMT
HNRNPA2B1 HOXC6 HSD17B11 HSP90AA1 HSPA1A HSPA2 HSPA8 HTATIP2 IMPA2 ITGA6 JADE2 JMJD6 JPT1 KDM3B KIF11 KIF14 KIF15 KIF18A KIF18B KIF20A KIF23 KIF2C KIF4A KIFC1 KPNA2
LBR LEPR LIMS1 LMNB1 LOX LPCAT1 LPP LSS MAD2L1 MAN2A1 MAP2 MAST2 MBD2 MBNL1 MBNL2 MCTP1 ME1 MELK METTL9 MKI67 MSX1 NAV2 NCAPD2 NCAPG NCAPG2
NCAPH NCOA3 NDC80 NEIL3 NEK2 NEK7 NEMP1 NETO2 NOTCH3 NPC2 NPR3 NPY1R NR1D2 NR2F2 NRGN NUSAP1 OIP5 PAH PBK PBX3 PCSK1 PENK PIAS1 PIMREG PITPNC1
PLA2G15 PLCB1 PLIN2 PLK1 PLPPR1 PODXL PON3 PPP2R5C PRC1 PRKCB PRPSAP1 PSRC1 PTTG1 RAB23 RACGAP1 RALA RALBP1 RAP2A RAPGEF2 RBM47 RBMX RDX RHOBTB3 RMND1 S100A7
SAP30 SEC14L1 SKA1 SLC7A1 SLC7A7 SNRPA SPAG5 SPC25 SPTAN1 SPTBN1 SPTLC2 STK24 STK3 STMN1 TACC3 TBC1D5 TBL1X TBL1XR1 TCAF1 TFPI TKT TLK2 TMSB15A TNC TNNT1
TOP2A TPM4 TPX2 TROAP TSPAN13 TTK TUBD1 TULP4 TXNRD1 UBE2C UBE2S UBXN7 USP13 WASL YES1 YWHAE YWHAZ ZBTB38 ZNF277
